# Cell-essential genes and growth restrictive genes in LNCaP

Organism: Homo sapiens
Source: BioGRID ORCS
Library: GECKO v2 (CRISPRn, knockout, Cas9)
Format: Pool, positive and negative selection
Genes scored: 21812
Analysis: MaGeCK
Hit criterion: Score.1 (MaGeCK Score) <= 0.008592 OR Score.3 (MaGeCK Score) <= 0.0099839
Study: Fei T (2017), PMID 28611215

Genes with a significant negative MAGeCK score are cell-essential genes in the LNCaP cell line, their KO results in decreased proliferation|Genes with a significant positive MAGeCK score are growth restrictive genes in the LNCaP cell line, their KO results in increased proliferation

Hits (1990):
NBPF11, MIR6859-3, TRIM64, WASHC1, TRAPPC8, EBNA1BP2, NPIPA2, SESTD1, LOC7795, GRHL2, PRRC1, TBC1D3H, CDIN1, GAGE12D, USP17L18, UGT2B10, CAD, USP17L17, CYP4F8, ELP6, PSMA6, ANKRD20A2P, PPP4C, OR4F4, MIR128-2,
GOLGA6L4, ENTPD3, YARS1, UBE2M, PARN, NBR1, PDS5A, SMC1A, NHLRC2, PSMD1, CCDC59, ISCA2, ZNF816, REXO1L1P, ATP5ME, EIF1, AGAP9, MIR6502, KPNA5, AGAP5, USP17L15, TFRC, HSPA8, PRAMEF17, FASTKD3,
YEATS2, RPS19, ZNF407, UGT2B28, TMEM183BP, GGPS1, CLEC12A, USP17L5, KRTAP22-2, MRPL38, CASTOR2, LGSN, DCLRE1A, BUD31, ANAPC15, PSMA7, CXXC1, MIR219A2, NAA20, PTPRZ1, INPP5F, SPDYE2B, SLC39A10, FKBPL, OR51V1,
SIGMAR1, RSBN1L, POLR2E, PPIAL4A, RGS2, 100302273, PSMB1, HSD17B4, ERCC4, AMY1C, ZCCHC7, NOL8, RAB10, NELL1, MIR1973, DHX29, PLCB1, TPR, OR5M1, MRPL33, GABRG2, LYZL1, NPIPA1, ZNF483, CT45A6,
PDRG1, HECTD1, SEM1, TOM1L1, IPO9, POTEB2, VPS9D1, ACTR3, KIF4A, SRRM1, EEF1B2, MIR6861, NCBP1, KIF3C, SLC7A1, MIR550B2, STAT3, AFG2A, CCDC93, SPAG16-DT, HDDC2, NOL9, RPS25, JKAMP, MTM1,
RAI14, TGIF1, MIR3689A, MRPS23, USP17L26, ZNF253, OR2A7, TGIF2-RAB5IF, TFCP2, RABL2B, RPS6KA1, SDAD1, LINC03124, ESPL1, ZFP37, PLA2G10, LSM11, MIR6782, SFR1, CCNA2, SAT1, PSMB3, NRF1, RPAP3, RAN,
H4C15, DCX, ZNF471, OR6C68, PIAS1, RPL23, PRUNE2, FGD5, GOLGA6L10, NOM1, FAM151B, USP17L20, NDUFS7, MIR3150B, C8orf82, ZFC3H1, DYNC2H1, CTRB1, FBXL22, UTP14A, NBPF15, ZMYM4, SCGB1D1, SS18L2, PSMD14,
SLC35C1, NME5, VRK1, UBE2H, SPSB3, TNFAIP1, TUBG2, SOX13, MTRNR2L3, ST20, ADSS2, CMTM5, UHRF2, MIR5701-2, BSN, G6PD, FOXD4L4, UBP1, ZNF625, GRPEL1, MIR3165, HNRNPL, NPHP3, NOP58, MIR548AD,
MIR1233-1, NGDN, ASB9, FKBP6, ARAP2, CTR9, NT5C1B-RDH14, PPIP5K2, CENATAC, ECD, TOMM20, NAA10, MIR548I2, AK4, NOMO1, RPE, TLDC2, FBXO25, DENND10, SZRD1, STEAP2, H2AC19, RPL37, RPL13A, PMVK,
MIR4426, H2BC18, NUSAP1, CNNM2, IDH3G, CCDC191, MIR5680, ABL1, NDUFA5, PEX11G, KCNF1, TBC1D32, SDF2, PAPSS1, TEFM, GAK, NEMP1, CCDC88C, MIR561, JMJD1C, METAP2, PIK3C2A, AKIRIN1, KCNH5, ALG10,
LCE4A, LRG1, H4C11, SPC24, COMMD3, HNRNPC, CPNE8, GTF3C6, TEC, TEX46, ZNF652, MIR1292, ABI3BP, SYNGR4, DNAJC2, SPATA45, HSPE1, BTBD8, SNRPD1, TUBGCP4, GULP1, OR4F21, RPL26, LRRC70, INO80C,
GPHRB, PPFIA2, RAB1A, PRAC1, SYT4, MYOF, RFC5, TMEM147, BRIP1, RPA3, MIR627, PDCD5, ZNF784, SOD1, MIR1299, SERGEF, SLC5A10, KAAG1, CA1, MIR3978, KRT16, OR4F29, MKRN2OS, TNP1, SLC25A19,
BAGE, TRIM49, MIR4280, DIMT1, TDRD1, TEX35, H2AC16, PSME1, BRK1, TMEM106A, ENSA, THY1, MRPS21, TUBE1, TXNDC9, HOPX, LRP1B, RHOT1, MCM3, MAPKAPK2, CDK19, TRMT9B, CDC7, PARG, KLHL8,
DISC1, RPL11, DRC8, RENBP, LRRIQ1, 100616427, BPTF, SELENOT, ZNF341, MIR512-1, NOMO2, GTF2H2C, MIR6859-2, MIR625, MIOS, C1orf52, POLQ, SRP9, MNS1, ZNF320, ATP8B2, DHODH, CACUL1, ZNF676, SLC9C1,
RBBP8NL, SMAP1, HAO2, FHIP1B, WDFY3, CCDC88A, TMEM106C, NDUFB5, KRT17, MTRNR2L1, ATF6, SRGAP2C, PLA2G2A, ACKR4, MIR485, GTF2B, TAS2R31, GML, MIR6892, DGCR8, COPB1, UGCG, MIR5692A2, CDH9, ZNF704,
ZNF343, CMC1, MEIOC, MSTO1, POM121C, FUS, TRAPPC3L, CEP295, NWD2, NXF1, PCF11, MIR619, CYB561D1, TRAPPC1, LRRCC1, CSRNP3, PRKRA, PPIE, HSPA9, GOLGA6L1, SNRPC, COX8A, MBD4, CYP7A1, MRPS18C,
MANEA, CDH4, CNN3, TMTC3, ZNF705D, POLR2J2, BCAP29, NCAPD3, VWDE, AZIN1, SULT1A2, NT5DC3, AK6, ITK, MCM2, SLC35D4, PES1, NBPF1, TRIM49C, RPF2, BIVM-ERCC5, ZNF384, SREK1, ICE1, MOK,
NMNAT2, TSLIG1, LRRC3C, SLC26A9, XPOT, PPWD1, AGR2, BUB3, CBL, CCR5, RALGAPA1, SF1, NonTargetingControlGuideForHuman_0509, RBM27, NonTargetingControlGuideForHuman_0056, FEZ1, TRMT13, ARNT, RBBP6, KIF6, CMPK1, WDR43, PTGES3, ARG2, EEF1E1,
IL24, OR8H2, ARPP21, MED20, RFK, SRRD, UTP23, SNRPA1, PDE4C, ATP1B1, MIR3168, DENND2D, POTEM, TAF5L, ARID3B, WDR91, CGB2, GPR85, FBXO43, SNRPB2, NABP1, ABCC12, ZDHHC17, SLIRP-OT1, TAF3,
VPS29, MLANA, G3BP1, RPAP2, FGL1, TM9SF3, RPS15A, MXRA7, MAGOHB, NUB1, CMTR1, DHX36, MIR563, TIMMDC1, C16orf89, DNLZ, MIR1909, EIF3F, GABPA, AOAH, PKD1L1-AS1, PXDC1, MIR6807, CRBN, THAP6,
SAPCD1, TTC14, PRPF40A, MIR6720, RPS16, SGK3, CCDC69, TICRR, KTN1, RNF14, COQ3, ATP6V0E1, COX6B1, NBPF9, STK38, OTOP1, GOLGA8A, LINC02694, RAB30, PGAM1, OR10J5, PLEKHJ1, FDX1, COMMD10, CASQ1,
COX7A2L, ZNF233, CAMK4, RGL4, ANAPC4, MIR6124, TAF6, POLG, NAMPT, LRIG2, MIR6851, PSPH, UGT2B15, ELOVL3, FNIP2, PSMC5, GTF2E1, TSEN2, TNFSF11, MOBP, RPL12, POU3F1, SLC7A6OS, TSPAN3, CSNK1A1,
DCC, AKAP13, MIR222, MFNG, SPINK5, CHCHD10, TMEM69, CYB5B, ARPC3, SLC4A1AP, RGPD3, RPS10-NUDT3, TRIP13, DCBLD2, LDLRAD4, EMC4, NOTCH2NLA, TRAPPC13, KCNK16, MFSD6L, EID3, EFL1, AHSA1, VPS28, TRIM43,
MIR3135B, DEFB131B, IRAG1, CAND1, DEFB103B, TYMS, LRAT, NonTargetingControlGuideForHuman_0655, CCNE2, CDK12, RPS3A, IST1, ADGRF4, ABCA7, COQ2, MTFP1, NFX1, CDC45, LGALS9, RMDN1, TLE4, WASF1, ZNG1F, RSRC1, SDHC,
ASB13, USP34, TUT1, CSH1, ZNF596, CPAP, OR5M10, CTBP2, TMOD1, PNMA1, CD47, PSD, UQCRC2, TRIM28, OR6B1, SOS1, ERCC8, MAPK10, ATXN2, GINS4, CCSER1, MIR8055, RPS27, SH3BGR, NEUROD2,
CT45A2, CHRNB4, KRTAP22-1, UXT, GSTM3, CCSER2, IGSF3, NonTargetingControlGuideForHuman_0782, SMG6, DEFB106B, MTA1, FIBP, RNF32, CPOX, TRMT11, RPP14, SCIN, NARS1, MPHOSPH6, ZNF480, CTSE, RPL21, PKHD1L1, VDAC2, CXorf65,
BAZ2A, MECR, PSTPIP1, CNR2, USP18, MT2A, LEMD1, BRD4, MRTO4, TMEM184A, KRTAP4-11, NonTargetingControlGuideForHuman_0746, NonTargetingControlGuideForHuman_0865, SLC6A16, USP10, CCT4, POLD3, ANKRD24, STEAP4, PKP4, CD53, GOLGA8O, TSTD1, PSMD4, NDUFC2,
MIR205, RANBP2, TMEM196, IAH1, TMCO6, KRTAP5-7, MIR4306, ZNF560, TBX20, MIR5194, TALDO1, EXOC3, TBK1, SPDYE6, APIP, MIR4450, ABT1, ATP1A1, SUGCT, MAL2, CDIPT, MYEF2, PI4K2A, C1orf105, GDAP1,
ZNF425, EIF3D, C6orf89, EEF1G, AQP12B, ATP6V1B2, ISG20L2, RPL35, PIP4P2, RRM2, KRT6C, NCBP3, ZNF805, GAP43, PPP4R2, ZFP1, PATJ, MIR3132, DICER1, GINS1, EIF4A2, MIR6728, TUT4, DNAJB6, SLC7A5,
SMC3, RNF19A, SNX6, RPS27A, TWF2, MAP4K3, PAX6, POU4F2, ICA1L, DENR, SF3B4, PSTK, HYOU1, HEPH, DEFB121, ATP5MK, COX5A, TCP11L2, ZMAT2, DSN1, SAR1A, CHCHD2, PCSK7, MIR494, AGAP7P,
CPT1A, UCMA, CCNH, CLPX, MIR3192, 285464, GCSAML, CHMP1A, MRPS18A, C12orf76, MIR4434, MANEAL, DPH3, GNA15, ZFAND5, THAP1, SPATA12, SAP30, VIRMA, CREB1, RAPGEF5, GBP4, NPM1, CPA5, IL3,
SLC22A2, MIR622, AGAP6, THBS3, ST3GAL3, BCAR3, SRSF11, C1orf94, FIMP1, WDHD1, RIDA, RAB29, TMEM41B, NAT9, PTH, DNTTIP2, BIRC3, ZCWPW2, ATP6V1C1, VAMP4, NFYC, STAT5A, PANK4, ATP6V1F, ORM2,
SPECC1L, ETF1, RFX5, TAS2R10, PCNA, TOP2A, MTRES1, RPL7, RFXAP, UQCRFS1, SH3GL3, ENKUR, FAM177B, MAPK14, ZNF226, NAIP, RNPS1, MIR382, SPACA1, FEN1, SLC4A7, SNX15, EPOR, APOBR, NMD3,
DEFB104A, NDUFS8, TSLP, THOC3, DCAF12, TNNT1, RPL34, GABARAPL2, PCDH18, ANAPC1, DONSON, VEPH1, HERPUD2, RIMBP3C, DDX6, EIF5B, ZNF681, CEMIP, SERINC3, EPCAM, WDR1, CGGBP1, TARS1, SRCAP, ZDHHC14,
PXT1, PATZ1, MIR3649, SPC25, SNX33, GPR162, COBL, SLCO1A2, MIR3622A, FAM9B, NUP93, CPLX1, ENO1, H2BC21, HMGN2, SNX22, ANAPC2, ARRDC1, HOXA1, ZNF519, ZNF189, MIPOL1, RBM44, THRAP3, GPX4,
TREH, SRP54, LCA5L, IFTAP, PWWP3A, PTMA, TCEAL7, TCEAL6, VPS13B, PROS1, SDCBP, IL17RE, YWHAZ, SCFD1, KMT2E, GNPDA2, NSUN4, MIR149, MIR1289-2, AQP10, ARHGAP21, OSBPL11, SSH1, BBS5, H2AC12,
HEATR1, RAB19, PTPRK, ADAMTSL5, IPO11, HAUS8, SLC25A47, INCENP, ZSWIM3, ATG7, TOP1MT, MIR4742, MYC, LETM1, EIF5, PLD1, TMEM191B, INTS8, AKAP19, TGDS, NTRK3, ZNF184, MIR3929, MIR628, RTN4R,
SLC26A3, OR1L3, GFER, TRAPPC14, CSF3R, PSMA5, LRCH3, ITGA3, SGTA, HEBP2, DNAI7, SMARCA5, NUP133, ENGASE, TBX10, TBC1D3F, MIR6780B, TAF1A, TGFBR3, GID8, SCAMP4, PIGC, CPM, NKX6-1, ARGLU1,
DAPK2, CLRN3, FGA, USP12, E2F4, UPK1B, TPM1, MCM5, LARS1, MRPL13, PFN1, MDGA1, DEFB118, IGSF22, TSBP1, ZNF593, ODAM, AR, RPS4X, VEGFC, CRH, GPR31, PWP2, DPY19L2, PPIL6,
CRYGS, AAGAB, CSN1S1, ATP2A2, KNTC1, ICOS, MYBPC1, USO1, ARRDC5, FOXL2, CABCOCO1, MIR4428, CCNY, SPATA31C1, COMMD6, CCDC32, TTF1, PAN3, OR52R1, SLITRK3, RSL24D1, ATP8B1, CHRM2, H2BC3, ZNF774,
TIGD1, CLCN6, NMNAT3, AP4E1, RNPC3, SCML2, PKNOX1, C9orf72, TYROBP, MIR30E, HSPBAP1, BKGD, RIOK3, SNX21, MCM3AP, CTDSP2, SLC25A5, SLC39A13, DDOST, P2RY13, KIAA1217, PCNX3, ANKRD26, PPM1E, JAKMIP2,
LRGUK, ANKRD17, METAP1D, RSPO2, FBXW7, AGO1, DSCR4, HARBI1, NOX3, SNTA1, DLEC1, FTH1, JCHAIN, CNMD, DCST2, CEP290, RFX6, CARMIL2, ZNF506, C11orf91, MATN3, NSRP1, TUBB8, MIR6719, TSPAN33,
LHFPL7, MBOAT2, SPIN4, PRSS3, CCDC73, RABGGTA, RNF182, CCDC177, GDPD2, MIR641, SUN2, CELF3, COL24A1, ZNF107, TMEM14A, SNCG, SLAMF8, ZNF860, ELSPBP1, GPHRA, GJA10, GPR156, RGCC, DYNAP, HMBOX1,
ZFYVE26, OR1F1, TBX21, BEST1, MOB1A, LRRC39, MIP, POPDC3, SLC51B, APAF1, NDUFAF6, BASP1, OR8B3, OR6X1, PLXDC1, PCMTD1, SERAC1, CTNND2, PPP1R11, XPO6, PHF13, KIAA1671, CCNJ, ACP7, ADGRG5,
CASP6, MYL3, DES, GRAMD4, GSKIP, ARHGAP32, FUBP3, SEC14L4, ATG101, C1orf50, FRMD7, WDR83OS, RNF4, HOXB1, PLEKHH1, INPP5D, NLRP12, UBALD1, NME6, PSMC6, BLCAP, MKLN1, RNF141, MPL, DESI2,
OXR1, UNC45B, LCE3B, ABTB3, CFAP210, IL9R_Y, SPATA31F1, CRISP1, OMP, ERICH6, PROZ, PIK3C2B, CASP5, CAMKK1, PUS10, HDAC2, GMFG, FAM168A, FADS1, KNL1, SLFN13, DNAH11, SFTPD, NID2, TREX1,
NRGN, DDX60, GIMD1, SQSTM1, MIR6850, NAT2, MUC17, MIR885, CLCNKA, TRIM16L, TOMM34, ERVMER34-1, CEBPG, FAM218A, ASPSCR1, GABPB2, KLHL17, B3GALT4, ELANE, DCAF4L2, AHR, STK40, TNFSF9, LAT, SLF2,
SMPDL3A, NLRC5, NLK, OR2M4, ENTREP2, HCN1, GALNT14, TSSK3, POU5F1, FBXO27, ATXN2L, CCER1, INTS2, FNDC9, KIF3A, OR5K3, NIBAN2, TMEM255A, SAMD7, ZBTB46, NAP1L3, PPP1R3B, ANKRD18A, KDM2A, CAGE1,
RNF128, ENDOG, MIR3922, HFM1, ACD, MST1L, SDCCAG8, SLC16A10, ORC2, KIN, TNP2, GLRA4, SENP8, TEX10, MIR1-1HG, SLCO2A1, ATG4A, IFI30, KLRC2, RET, CT45A5, RHEBL1, XDH, MRGPRX4, ACE,
SLC12A4, TSHZ1, AAAS, QTGAL, RPP40, CDRT15L2, GPRC5A, H3-4, BNIP3, CAPN5, MIR26B, VMA21, SEMA3E, F2RL1, MRPS14, NUDCD1, CXorf38, R3HDM4, AGO4, PRPH, FLRT3, MYL12B, CPA3, FOLR1, INSL3,
GMNN, HFE, ZNF33B, CPXM2, TWNK, MAFA, POFUT3, ADAMTS17, G0S2, EDARADD, PHLDB3, PLEKHB1, TYR, EID2, ZCWPW1, ALG9, CFI, MAP1A, MTMR10, SLC5A2, NR2E1, NFXL1, DGUOK, ANKMY2, MGLL,
CPNE6, LANCL3, RS1, ADORA1, ALKBH7, ERP27, FAM13A, CENPO, FOXN4, MIR8087, SRPK2, CILP2, KLF9, TYRO3, RAD52, SLC17A4, MAZ, AGMAT, NTN5, SNAPC1, SERPINB2, ACY3, TAS2R19, RASGRP2, PINK1,
CLXN, LINGO1, ADAMDEC1, IQGAP2, FOSL1, OR10J1, GPT2, WEE2, MCOLN2, LYRM9, CELF1, CDK10, SPOCK2, SLC29A3, CNN2, MTHFD2, TLE6, CSE1L, OR5A2, CYP2A13, OTC, OXT, KLRB1, CNKSR2, VAMP5,
SFXN1, ANK1, ANKRD65, GIPC2, NCKAP1L, KISS1R, IFNAR2, RBP5, RNF17, ZNF154, INO80, HM13, MAPKAP1, MIR614, GRIA1, GSE1, FIZ1, SETD5, LOX, KRTAP10-5, ZNF711, OLIG1, ANKRD35, RP2, CYP2R1,
TNRC18, MAPK8IP3, OSBPL3, CCNO, ABCC4, CD247, MIR29A, LIMS2, DKK4, AP3D1, CLNS1A, TMEM37, LMOD1, GPR50, MTFR1L, MIR4668, MS4A14, NR0B1, GPR21, AMDHD1, SLC25A23, C10orf71, LIX1L, FGG, GCAT,
BCHE, MIR4252, ZBTB47, KCNA1, SHE, C1QA, PIP4K2A, AFF4, CST6, HAS3, MORC1, FAM186B, CIDEA, MIR943, PSG6, CR1L, TMEM177, ARHGAP10, TASL, DEFB114, NPAS3, FIS1, HID1, COL9A3, ZNF544,
CD37, MIR587, FTSJ1, ENTPD6, SLC10A7, TRMT2B, FAM241A, ZBTB6, DGKD, DLX6, FGFBP2, C8orf34, TPM2, GJB2, MIR4437, TBC1D16, SLC9A8, CKAP2, SLC43A2, NACA, MIR376C, ZNF576, IMPG1, KRTAP1-5, HSPA6,
SMTN, CHRD, KLHL22, ERAP2, ERAS, VLDLR, MIR1260A, GALNT2, CYB5D1, NFKBIZ, CCDC160, OSBPL9, PTPRG, ZNF865, AOC3, ADGRG1, ADGRG6, SPRR4, RNF207, ODAD3, LY6G6C, MYH11, BAZ1B, ZNF648, BRI3BP,
GABPB1, MIR489, KSR2, USP5, OTOG, TDRP, PBX3, TRIB3, MIR26A1, TSHR, RYR3, DENND2A, PLA2G4C, PRH1, KRT26, STK33, PNPLA3, TTYH3, MLLT3, TGFBRAP1, OR5B21, GIP, CCDC140, KRTAP4-4, ZBTB37,
ZNF157, SNN, ZNF687, CEBPA, CTAGE9, SSH2, MBD3L2, H4C13, KLK12, SLC39A12, ANKRD9, PROK2, HSPB2, YWHAH-AS1, ZNF177, MOB4, TICAM1, DPP10, E2F5, IP6K3, MIR23C, MAP3K3, SLC6A12, DNASE1L3, SFT2D3,
MIR607, PLXND1, HCST, PLEKHG3, C5AR1, CLDN22, TFB2M, SPATA2L, CALHM4, NTAN1, TRAFD1, CLDN8, PAFAH1B3, SPAST, MIR553, ANKRD53, PRR23B, KDM4A, CD276, TBC1D25, OR4C13, NDEL1, ASNS, MPC1L, ADAT3,
TCF19, OR51B6, SPMIP6, KATNAL1, FERD3L, JADE2, EXT2, PSMF1, GNAT1, SRPX2, TRIM68, DPP7, MAP3K10, SLC25A42, OTUD7A, TUBB1, MIR19A, SERINC1, CD99_X, CROCC, ZNF513, FZD7, ADAMTS18, DBN1, PRKAG3,
ASB2, FOXQ1, CENPH, ZNF526, MGRN1, MAFF, PRSS8, WDR87, DCAF8L1, CNTN2, SHISA2, SELENOO, FAM171A2, CERCAM, MUC15, ACER1, HES2, LDHD, ACTG2, RSPH9, SLC18A1, TMEM201, PTPN18, CDV3, TNFRSF21,
LCTL, PGC, CX3CL1, GRHL1, TECTA, RAB40AL, ELOA, MIR1587, IRAK1, ACSM5, HAGHL, RHOBTB2, FKBP15, KCTD6, ASB1, NCF1, RNF215, TMT1B, EML2, LYRM1, CLPB, LHX5, SYNPO2L, LCP2, PKDREJ,
MIR4721, DPYD, DNAJA4, CTNNA2, OTUD5, DUSP14, DCAF12L1, CD1C, RGS9, KCNJ8, UMOD, WHR1, TRNP1, RAP1GAP, CCKBR, FAM187B, ARHGEF10L, OTX1, C11orf40, ARHGAP44, METTL2A, ECEL1, DEFB132, SLC35A1, MIR4690,
ARHGEF1, STC1, PRKAB1, LCE2B, TEX47, SLC8A3, MAVS, MIR603, ATP13A4, MUC7, FAM229B, CACNB4, PRR18, HLA-C, TMED7-TICAM2, IL17D, KCNJ14, EHMT1, BRD1, VAT1L, WFIKKN2, PAX3, COL11A2, DNASE1L1, IFT27,
ZBED1_X, PI15, NOS2, PIGN, CDK2AP1, STK11IP, AP5B1, IRX3, TSC22D4, CCL4L1, CHST13, CASP14, SPATA2, CIB2, NCOR1, MIR5010, KCNH4, HSD11B1, MIR323A, PID1, GRPR, FDFT1, PAGR1, DRD4, LOC391322,
CNGA3, PAEP, LINC03122, SPATA31H1, RASSF5, PLEKHG1, SSTR1, CXCL13, HSF4, UNC93A, TENM3, TRIM39, IRGC, CRYGN, LILRB5, OR1L6, MIR4316, VPREB1, TNKS2, PVR, DCK, GPR62, MIR4529, ARMC12, RGS20,
AP3B1, SAT2, ZNF358, ZNF300, SLC34A2, TEF, CIRBP, KRABD4, FBXO41, MIR3146, PDCL2, MIR6858, FAM110B, TEX13C, SLC16A5, AURKC, LDLRAD2, ELK1, BDKRB1, IGSF23, CSTF2, OR51Q1, PFN3, MRAS, ZNF541,
MSL3, FGF6, LRRC17, INAVA, NR2C1, CHMP2B, KCTD1, MAGEA6, ZFP3, NAT16, CXCL5, APPBP2, PBX2, MADCAM1, RNF40, SPHK2, SLC38A10, RAB3IP, PRSS22, SLC8B1, BAIAP2L2, MORC4, SIX6, ZNF675, CGREF1,
DECR1, NSDHL, ROBO2, WNT3, MIR202, LPL, EPHX3, IRF3, PCDHGB7, SH3GL1, DNAJC27, NLRP8, FOXRED1, H4C9, IDI2, SCLY, LPAR5, CLDN10, LCP1, MIR34A, TAS2R8, DIRC1, CD40, ETV3L, PCDHGA2,
CAMK2N1, ZDHHC11, SESN3, TRIM32, CHST7, RLBP1, HOXA9, TMEM231, GAREM1, MEX3A, CDA, ABHD13, MIEF2, FAM170B, SLC52A3, MYL9, PIGG, HOXA7, AKAP6, P2RY4, ADPRS, LYSMD3, MRPS17, URB2, ZIC2,
PDGFD, TRIM63, MYF5, PRPH2, A4GNT, HNF4A, AKAP1, CACNG2, IL23A, ASIC1, CHRNE, HDAC11, GPR148, MIR6836, CITED4, HACL2, MIR600, LIX1, DLG5, TMEM150A, CLPTM1L, ANKDD1A, NINJ2, HRH3, ABHD11,
USP9Y, ASNSD1, SHISA9, VAV1, KCNE2, CLIC6, ZDHHC7, WDR11, GRIN2B, FBF1, FMNL1, MAB21L2, FUT1, LRRN4CL, SLC66A1LP, ANKRD33B, ELFN1, BCDIN3D, ARR3, NCCRP1, SCP2D1, MT1F, TTR, SLC6A5, SENP2,
PAX9, SPAG6, OR2S2, LDHA, ILDR2, DMBX1, FAM153A, EFEMP2, SUCLG2, NTNG2, GRB2, KIR2DL1, MIR564, TIPE1, HOXC10, FLRT1, NTSR2, EHD3, PLAG1, NonTargetingControlGuideForHuman_0162, GPR55, NKX2-4, B2M, MIR2278, MESP1,
CYGB, PDCD2L, HOMER3, CYP11B2, NMBR, PAK1, UTY, HTR1A, IKBKB, CSHL1, ELAVL1, GPM6B, MUCL3, ABHD10, CD83, ADRA2B, SPIRE2, CUL4B, PRKAR2B, USP26, TRPT1, SPON1, IQCJ-SCHIP1, ELOA3P, NDST1,
SARDH, MIGA2, GANAB, PLA2G6, CCDC71, DEFB124, RPUSD3, VSIG2, POU3F2, MUC4, AGAP1, MIR145, CCDC159, LY6S-AS1, CEACAM20, SMYD3, PPP1R16B, HOXD3, ODAPH, ADCYAP1, OR14C36, ZNF219, GATA4, TP53, DUSP5,
ZNF527, TSPAN4, PXMP4, GIT1, CCDC27, WRAP73, STPG1, MIR431, SQLE, COIL, LRTM1, ITGAE, SPRN, MCFD2, C1orf56, TOX3, ZFHX2, SECTM1, FRRS1L, MIR4705, MEIS2, MIR4422, CHDH, ZNF433, OR9Q1,
YWHAB, CDON, MIR3187, NHLH2, IFI27L1, BRPF3, LBX1, HES3, STX17, CCDC170, CFD, ZNF211, NEIL2, ADAR, CDC42EP5, UNK, GGCX, VIM, ISOC1, MIR1253, PLAAT4, GRIN2A, TAGLN, L3MBTL2, TCHP,
SULT2B1, GRM8, PJA1, RNF157, PRR15, TGM5, COL4A2, INF2, AP3M1, ELFN2, CDC50B, SSBP2, E2F8, BRWD3, HTR4

Cells: LNCaP (Prostate Cancer Cell Line)
Setup: Timecourse, 14 Days
Phenotype: cell proliferation
